Organism: Homo sapiens
Source: Enrichr library LINCS L1000 Chem Pert
Set type: genes differentially expressed after treatment with a drug or compound
Resource: https://clue.io/

Up-regulated or higher (103):
- ACAD8 (acyl-CoA dehydrogenase family member 8)
- ACOX1 (acyl-CoA oxidase 1)
- ADARB1 (adenosine deaminase RNA specific B1)
- ADCK2 (aarF domain containing kinase 2)
- ADCYAP1 (adenylate cyclase activating polypeptide 1)
- ADSL (adenylosuccinate lyase)
- AGRN (agrin)
- AHCYL2 (adenosylhomocysteinase like 2)
- ANGEL2 (angel homolog 2)
- APOA1 (apolipoprotein A1)
- APOBEC3A (apolipoprotein B mRNA editing enzyme catalytic subunit 3A)
- APOC4 (apolipoprotein C4)
- APOD (apolipoprotein D)
- APOE (apolipoprotein E)
- ARHGAP33 (Rho GTPase activating protein 33)
- ASAP3 (ArfGAP with SH3 domain, ankyrin repeat and PH domain 3)
- ASS1 (argininosuccinate synthase 1)
- ATN1 (atrophin 1)
- ATP6V0A1 (ATPase H+ transporting V0 subunit a1)
- AURKA (aurora kinase A)
- BCKDHB (branched chain keto acid dehydrogenase E1 subunit beta)
- BCKDK (branched chain keto acid dehydrogenase kinase)
- BMP2 (bone morphogenetic protein 2)
- BMP3 (bone morphogenetic protein 3)
- C2CD2L (C2CD2 like)
- CCND2 (cyclin D2)
- CEND1 (cell cycle exit and neuronal differentiation 1)
- CFH (complement factor H)
- CLOCK (clock circadian regulator)
- CLU (clusterin)
- COLGALT2 (collagen beta(1-O)galactosyltransferase 2)
- COPZ1 (coat protein complex I subunit zeta 1)
- CR2 (complement C3d receptor 2)
- CTBP2 (C-terminal binding protein 2)
- CUL4B (cullin 4B)
- CYBB (cytochrome b-245 beta chain)
- CYP1A2 (cytochrome P450 family 1 subfamily A member 2)
- DECR2 (2,4-dienoyl-CoA reductase 2)
- DICER1 (dicer 1, ribonuclease III)
- DNAJC22 (DnaJ heat shock protein family (Hsp40) member C22)
- DOCK9 (dedicator of cytokinesis 9)
- DTX2 (deltex E3 ubiquitin ligase 2)
- EDA (ectodysplasin A)
- EI24 (EI24 autophagy associated transmembrane protein)
- EID1 (EP300 interacting inhibitor of differentiation 1)
- ENSA (endosulfine alpha)
- ERG (ETS transcription factor ERG)
- G3BP2 (G3BP stress granule assembly factor 2)
- HBB (hemoglobin subunit beta)
- HUS1 (HUS1 checkpoint clamp component)
- ID3 (inhibitor of DNA binding 3)
- ID4 (inhibitor of DNA binding 4)
- IDH3B (isocitrate dehydrogenase (NAD(+)) 3 non-catalytic subunit beta)
- IDS (iduronate 2-sulfatase)
- IER3IP1 (immediate early response 3 interacting protein 1)
- IFNA14 (interferon alpha 14)
- IGF2R (insulin like growth factor 2 receptor)
- IGFALS (insulin like growth factor binding protein acid labile subunit)
- IL12A (interleukin 12A)
- IL16 (interleukin 16)
- IL22RA1 (interleukin 22 receptor subunit alpha 1)
- IMPG1 (interphotoreceptor matrix proteoglycan 1)
- ITGA2B (integrin subunit alpha 2b)
- KCNA5 (potassium voltage-gated channel subfamily A member 5)
- KDM4A (lysine demethylase 4A)
- KIF22 (kinesin family member 22)
- KNL1 (kinetochore scaffold 1)
- KRT4 (keratin 4)
- LGR4 (leucine rich repeat containing G protein-coupled receptor 4)
- LOX (lysyl oxidase)
- LOXL2 (lysyl oxidase like 2)
- MAPKBP1 (mitogen-activated protein kinase binding protein 1)
- NEMP1 (nuclear envelope integral membrane protein 1)
- NEU2 (neuraminidase 2)
- NOX1 (NADPH oxidase 1)
- NPEPL1 (aminopeptidase like 1)
- NPRL3 (NPR3 like, GATOR1 complex subunit)
- NR2E3 (nuclear receptor subfamily 2 group E member 3)
- NR3C2 (nuclear receptor subfamily 3 group C member 2)
- NRF1 (nuclear respiratory factor 1)
- NTRK2 (neurotrophic receptor tyrosine kinase 2)
- PDE4DIP (phosphodiesterase 4D interacting protein)
- PHC1 (polyhomeotic homolog 1)
- PIP4K2A (phosphatidylinositol-5-phosphate 4-kinase type 2 alpha)
- PRR16 (proline rich 16)
- PSORS1C2 (psoriasis susceptibility 1 candidate 2)
- PTMA (prothymosin alpha)
- PTPRC (protein tyrosine phosphatase receptor type C)
- RAB27A (RAB27A, member RAS oncogene family)
- RADX (RPA1 related single stranded DNA binding protein, X-linked)
- REEP4 (receptor accessory protein 4)
- RENBP (renin binding protein)
- RPA1 (replication protein A1)
- RREB1 (ras responsive element binding protein 1)
- SEC63 (SEC63 protein translocation regulator)
- SMNDC1 (survival motor neuron domain containing 1)
- SNHG32 (small nucleolar RNA host gene 32)
- SOS2 (SOS Ras/Rho guanine nucleotide exchange factor 2)
- TCF3 (transcription factor 3)
- TFDP2 (transcription factor Dp-2)
- TP53AIP1 (tumor protein p53 regulated apoptosis inducing protein 1)
- TSSK2 (testis specific serine kinase 2)
- UBAP2L (ubiquitin associated protein 2 like)

Down-regulated or lower (220):
ABLIM1, ACAA1, ACAT1, ACRV1, ACTN2, ADAM11, ADAM22, ADAMTS8, ADAMTSL3, ADCK2, ADH7, ADPRH, AGK, AGRP, AJAP1, AKT3, AMBN, ANGPTL2, ANKRD36BP2, ANXA11, ANXA5, AOC4P, APLP2, APOO, APPBP2,
AQP1, AQP3, AQP4, AQP6, ARG2, ARHGAP25, ARHGAP32, ARHGAP44, ARL15, ARSL, ASIC2, ATAD3A, ATF6, ATP2B2, ATP2B4, ATP2C1, ATP6AP2, ATP6V1D, ATP8B4, ATPAF2, AURKB, B3GNT1, B4GALT1, BABAM2, BACH1,
BAHD1, BBS9, BCAR3, BMAL2, BMS1, BSPRY, BTG3, BUD31, C3, CA12, CACNB3, CALU, CASC3, CASP10, CAT, CAV1, CBFB, CCN2, CCNA1, CCND3, CCT8, CD6, CD83, CD84, CDH1,
CEP112, CEP131, CHI3L1, CHTOP, CLCA2, CMPK1, CNIH1, COL9A2, COPB2, COPS7A, CORO2A, CPNE3, CPSF1, CREBBP, CREBZF, CRHR1, CROCC, CSF3R, CSNK2A1, CTRL, CYLD, CYP20A1, CYP27B1, CYP7B1, DAP,
DCLK2, DDX4, DEPDC5, DEPP1, DHX34, DLGAP5, DMAC2L, DNAAF2, DNAJA3, DOK5, DPEP1, DPP6, DPYSL3, DUS2, EGFR, ESR1, EVL, FAM13A, FBXW12, FFAR3, FGFR2, FKBP4, FLOT1, FNBP1, FOXF1,
FOXN2, FPR3, FTCD, FUT3, FUT7, FZD8, GABRB2, GBP1, GGTLC2, GINS3, GJB1, GNA12, GNPDA1, GOLGA7, GOSR1, GOSR2, GPX7, GRAMD1C, GRIN2C, GSK3A, GUCA1A, HADHB, HAND2, HDGFL3, HEBP1,
HEG1, HEMK1, HERC6, HIF1AN, HLA-B, HLA-C, HLA-E, HLTF, HROB, HSPH1, HTATSF1, ICAM3, IGHM, IQGAP1, KHDC4, KLF9, KLHL21, LIPA, LPGAT1, MAP2K5, MELK, METRN, MOK, MYL9, MYRF,
NOP16, NOSIP, NRAS, NREP, NUP93, NUSAP1, OPLAH, OXSR1, P4HTM, PCM1, PLAAT1, PLCB3, PLSCR3, PLXND1, PPIL2, PSMD2, PUM2, PYCR1, RAB3GAP1, RALA, RPN1, RXYLT1, SESN1, SLC19A4P, SLC35A1,
SLC38A6, SLC52A1, SORBS3, SPAG7, STAT3, STAT5B, STUB1, TFDP1, TMEM97, TSR3, VAV3, XPNPEP1, ZNF586, ZNF839, ZNHIT1, ZPBP, ZSCAN12, ZSCAN16, ZYX, ZZEF1

Set: CPC006 MCF7 6H-BRD-K49371609-0.09
